Set: KM-00799
Species: Homo sapiens
Database: Enrichr library LINCS L1000 Chem Pert Consensus Sigs
Set type: genes differentially expressed after treatment with a drug or compound
Resource: https://maayanlab.cloud/sigcom-lincs/#/Download

Up-regulated or higher (248):
ABHD4, ADGRG6, ADIPOQ, ADIPOR2, AFF1, ALDH1A2, AMACR, ANKRD10, ARHGAP17, ARHGAP44, ATP10D, ATP7A, AZGP1, BAG3, BAMBI, BASP1, BAZ2B, BCOR, BRD4, CA2, CALML5, CD14, CD34, CD36, CD81,
CD9, CDA, CDC34, CDIPT, CDK6, CDKN1C, CDKN2C, CHSY1, CITED2, COL10A1, COL15A1, COL5A2, COLEC12, CPE, CREBBP, CRYBG1, CSAD, CSDE1, CST1, CUX1, CXCL12, CXCL14, CYP39A1, DBI, DDX3X,
DLD, DLX2, DNAJA3, DNAJB1, DNAJB6, DNAJC12, DOCK9, DUSP14, ECHDC2, EFNA1, EGR3, EIF4G3, EPHB4, ESR1, ETS2, EXPH5, FABP4, FAF2, FBP1, FBXL5, FGD6, FHL2, FNBP1L, FOS, FOSB,
FOSL2, FOXN3, FXYD3, FZD2, GAB2, GABARAPL1, GADD45B, GATA2, GBP1, GBP2, GLRX, GOLM1, GRB14, GULP1, GZMA, HBB, HBP1, HECA, HIVEP1, HK2, HMOX1, HNRNPH2, HOXB13, HSD11B2, HSPA1A,
HSPA2, HSPA6, HSPH1, HTATIP2, ID1, ID2, IER2, IFI30, IFITM1, IFITM2, IFITM3, IGFBP5, IL32, IMPA2, INHBA, IRF8, IRS2, ITGA6, ITPRID2, JMJD1C, JUNB, KDM6A, KDR, KIF16B, KRT16,
KRT18, LAP3, LDB2, LMO2, LPIN1, LXN, MACF1, MAF, MAFB, MAN2A1, MAP3K5, MAP7, MBOAT7, MED13, MET, MEX3D, MFAP2, MGLL, MKNK2, MMP11, MMP7, MMP9, MN1, MPZL2, MSH6,
MYH9, NCK1, NDUFB4, NETO2, NFE2L2, NOX4, NR4A1, NR4A2, NRIP1, NT5DC2, NUPR1, P3H2, PCBP1, PDE10A, PDZK1IP1, PFKFB3, PHACTR2, PI3, PLAAT4, PLAU, PPARD, PRG2, PRKACB, PRSS8, PSD3,
PTGER3, PTPRE, PTTG1IP, QPCT, RAB8A, RAB9A, RAD23B, RAPGEF4, RASGRP1, RCBTB2, REXO2, RGS5, RHOB, RHOBTB3, RMND5A, RNF103, RNF130, RNF6, RTN2, S100A4, S100P, SACS, SC5D, SCGB2A2, SCP2,
SEMA6A, SERINC5, SERPINA1, SERPING1, SFRP1, SFRP4, SGK1, SIRT1, SLC16A1, SLC24A3, SLC30A1, SLC31A2, SLC39A6, SLC7A8, SLCO4A1, SPINK2, SPINT2, ST7, SUPV3L1, SYNGR3, TACSTD2, TCF4, TCF7L2, TENM3, TFF1,
TGIF1, TGM2, THBD, TIE1, TIMP3, TLE4, TM2D1, TMEM158, TPD52L1, TPM4, TSC22D1, TSPAN12, TTC39A, UBE2A, UBE2I, WT1, XBP1, ZFP36L1, ZNF185, ZNF217, ZNF468, ZNF83, ZYX

Down-regulated or lower (246):
ABCG2, ABHD14A, ACOT9, ACP6, ACSL3, ADD3, ADORA2B, AFP, AHCY, AHSG, AIP, AKAP12, ALB, ALDH3B1, ALDOA, ALOX5, ANAPC5, AP1S2, APOH, AREG, ARHGAP15, ASCL1, ATP6V1D, B9D1, BAG2,
BCL2A1, BHLHE41, BOP1, BUB3, CA9, CAP2, CAPRIN2, CAST, CBY1, CCDC85B, CCL20, CD44, CDK5RAP3, CFD, CFH, CHAC1, CHCHD7, CHL1, CHMP4A, CNPY3, COL2A1, COPS7A, CPA3, CRABP1, CRELD2,
CRK, CSPG5, CSTA, CUEDC1, CXCL5, CXCL8, CYBA, CYC1, CYCS, DALRD3, DAPK1, DCUN1D4, DDX3Y, DENR, DHRS2, DKK1, DRC9, DUOX2, E2F2, E2F5, EEF1D, EFHC1, EIF1AY, EIF2AK1, EIF3I,
ENO2, EPN2, ERAP2, EREG, ERP29, EYA2, FAM107A, FCGBP, FCMR, FGFR3, FGL1, FKBP9, FOXF2, GABRP, GMDS, GPM6A, GPR183, GPRC5B, GPX2, GREM1, GTPBP8, HACD1, HDAC9, HGS, IER3IP1,
IFT25, IMPA1, IMPDH2, IPO13, IRF4, ITGB3BP, ITGBL1, ITM2A, ITM2C, JAG1, KDM5D, KIF3B, KRT20, KRT7, LDB3, LMO3, LRRC23, LYN, LZTFL1, MAB21L2, MAD1L1, MAGEA3, MAGEA6, MAP1A, MAP1B,
MAPKAPK5, MBP, MCAM, MDK, MGP, MID1, MLF1, MNAT1, MNS1, MOXD1, MRPL40, MRPS10, MRPS18A, MS4A1, MUC4, MX1, MXRA7, MYBL1, NARF, NEBL, NME5, NRN1, NUP85, OAS2, OGFOD1,
OLFM4, OPHN1, OSBPL3, P4HA1, PADI3, PAN2, PCGF2, PCLO, PCNA, PCOLCE2, PEBP1, PECR, PEG10, PEX6, PFN2, PHGDH, PIPOX, PIR, PLCE1, PLK1, PLN, PLPPR4, PNMA2, POLR1E, POP5,
POPDC3, POU2AF1, PRIM1, PSPH, PTN, PTPRK, PTPRN2, PUF60, PXMP2, RAB11FIP1, RALY, RAMP1, RFC4, RIMBP2, RIMS2, RMDN1, RNASE6, RNFT2, RPA3, RPS4Y1, RRAGD, RSL24D1, RUBCNL, S100A2, SCD5,
SCGB1A1, SCN3A, SCRG1, SERPINF1, SH2B2, SLC15A2, SLC38A6, SLC39A4, SLC75A1, SMAD3, SMYD2, SPA17, SPAG16, SPINK1, SQLE, SRPX, SSX1, STAC, SYNM, TCTN2, TENT5C, TFRC, THYN1, TIMM22, TIMM9,
TLR5, TM4SF4, TMEM223, TMEM231, TMEM47, TMT1A, TSPAN8, TUBB2B, TXNIP, TYRP1, UBE2E1, UGCG, UPK1B, UQCRH, VEGFA, VPS45, WDTC1, WSB1, WSB2, ZBTB18, ZMAT3
